Organism: Homo sapiens
Source: Harmonizome dataset NIBR DRUG-seq U2OS MoA Box Gene Expression Profiles
Set type: drug perturbation
Association: gene-drug perturbation associations by differential expression of gene following drug perturbation
Measurement: gene expression by RNA-seq

Increased expression (63):
CRYAB, UBA52, CST3, MYL2, ATP6V0B, C19orf33, UBC, LDHB, RPL18A, RPS27, APRT, RPS16, RPS11, SSR4, RPL28, RPL36, UQCRQ, FAU, TNNI3, KRT18, RPL8, RPL27A, IFI27L2, ZNHIT1, RPS9,
GUK1, PHPT1, DDTL, PTRHD1, LGALS1, NAA38, MYL6, C12orf57, PTP4A3, ZNF90, AKR1A1, RPS15, RPS27A, RPL30, RPS3, NNMT, RPS29, TMEM258, MIEN1, TMSB10, PFDN5, ECI1, RPS19, RPL35, PPDPF,
SH3D19, TMBIM6, CD63, UBB, UQCR11, NDUFA11, ROMO1, RPLP2, NPC2, KRT17, RPS17, CD9, NDUFA3

Decreased expression (8):
CALB2 INTS7 DNAJC5 MARCKSL1 SRMS CAV1 SSRP1 PPM1G

Gene list: AF-33-AM86_10uM
Dose=10uM, Diltiazem, L-Type Calcium Channel Blockers targeting CACNA1C, CACNA1S (Novartis, 39186)
Link: https://pubchem.ncbi.nlm.nih.gov/compound/39186
